Organism: Homo sapiens
Source: Harmonizome dataset CMAP Signatures of Differentially Expressed Genes for Small Molecules
Set type: small molecule perturbation
Association: gene-small molecule associations by differential expression of gene following small molecule perturbation
Measurement: gene expression by microarray

Increased expression (98):
- ESRRG (estrogen related receptor gamma)
- GSPT1 (G1 to S phase transition 1)
- FABP3 (fatty acid binding protein 3)
- LMNA (lamin A/C)
- PTGER1 (prostaglandin E receptor 1)
- TRIM3 (tripartite motif containing 3)
- ADRA1D (adrenoceptor alpha 1D)
- RIN3 (Ras and Rab interactor 3)
- ST3GAL2 (ST3 beta-galactoside alpha-2,3-sialyltransferase 2)
- GAB1 (GRB2 associated binding protein 1)
- SARM1 (sterile alpha and TIR motif containing 1)
- WFDC2 (WAP four-disulfide core domain 2)
- TMPRSS2 (transmembrane serine protease 2)
- SEMG2 (semenogelin 2)
- GRK3 (G protein-coupled receptor kinase 3)
- OR10H3 (olfactory receptor family 10 subfamily H member 3)
- H3C11 (H3 clustered histone 11)
- ARHGAP28 (Rho GTPase activating protein 28)
- WNT8B (Wnt family member 8B)
- NPR1 (natriuretic peptide receptor 1)
- AK5 (adenylate kinase 5)
- MBD2 (methyl-CpG binding domain protein 2)
- PDE2A (phosphodiesterase 2A)
- CNR2 (cannabinoid receptor 2)
- RAB11FIP3 (RAB11 family interacting protein 3)
- SLC22A1 (solute carrier family 22 member 1)
- HECW1 (HECT, C2 and WW domain containing E3 ubiquitin protein ligase 1)
- AGBL2 (AGBL carboxypeptidase 2)
- CREM (cAMP responsive element modulator)
- CRISP2 (cysteine rich secretory protein 2)
- PLA2G6 (phospholipase A2 group VI)
- SLC30A5 (solute carrier family 30 member 5)
- CYP2E1 (cytochrome P450 family 2 subfamily E member 1)
- PRDM14 (PR/SET domain 14)
- SLC17A4 (solute carrier family 17 member 4)
- PLAAT2 (phospholipase A and acyltransferase 2)
- MPZ (myelin protein zero)
- CASP2 (caspase 2)
- B3GALT1 (beta-1,3-galactosyltransferase 1)
- PPP1R2C (PPP1R2 family member C)
- AGT (angiotensinogen)
- PTPN1 (protein tyrosine phosphatase non-receptor type 1)
- IL1R1 (interleukin 1 receptor type 1)
- MTCL2 (microtubule crosslinking factor 2)
- TRMO (tRNA methyltransferase O)
- RBFOX2 (RNA binding fox-1 homolog 2)
- RPL10L (ribosomal protein L10 like)
- ECPAS (Ecm29 proteasome adaptor and scaffold)
- ZNF268 (zinc finger protein 268)
- LINC03124 (long independently transcribed non-coding RNA 3124)
- GRM8 (glutamate metabotropic receptor 8)
- MFAP3L (microfibril associated protein 3 like)
- SNTB2 (syntrophin beta 2)
- NIPAL2 (NIPA like domain containing 2)
- DCSTAMP (dendrocyte expressed seven transmembrane protein)
- CAVIN3 (caveolae associated protein 3)
- KANSL1L (KAT8 regulatory NSL complex subunit 1 like)
- ING2 (inhibitor of growth family member 2)
- RABGAP1L (RAB GTPase activating protein 1 like)
- CBLIF (cobalamin binding intrinsic factor)
- CRP (C-reactive protein)
- FOXD2 (forkhead box D2)
- MAP3K13 (mitogen-activated protein kinase kinase kinase 13)
- PDLIM3 (PDZ and LIM domain 3)
- KHK (ketohexokinase)
- EYA3 (EYA transcriptional coactivator and phosphatase 3)
- LRRN3 (leucine rich repeat neuronal 3)
- HTR4 (5-hydroxytryptamine receptor 4)
- SERHL2 (serine hydrolase like 2)
- RHCE (Rh blood group CcEe antigens)
- TNFSF11 (TNF superfamily member 11)
- PSD4 (pleckstrin and Sec7 domain containing 4)
- HNF4A (hepatocyte nuclear factor 4 alpha)
- PTGIR (prostaglandin I2 receptor)
- CGA (glycoprotein hormones, alpha polypeptide)
- PCDHB3 (protocadherin beta 3)
- MUC2 (mucin 2, oligomeric mucus/gel-forming)
- COL10A1 (collagen type X alpha 1 chain)
- IBA57 (iron-sulfur cluster assembly factor IBA57)
- ZNF44 (zinc finger protein 44)
- PCDHGA11 (protocadherin gamma subfamily A, 11)
- ADAM5 (ADAM metallopeptidase domain 5 (pseudogene))
- UPK1B (uroplakin 1B)
- STOML1 (stomatin like 1)
- VCL (vinculin)
- KDM8 (lysine demethylase 8 (putative))
- ZFP36L1 (ZFP36 like 1 zinc finger CCCH-type)
- DTNA (dystrobrevin alpha)
- RDH5 (retinol dehydrogenase 5)
- NDUFB7 (NADH:ubiquinone oxidoreductase subunit B7)
- EGR2 (early growth response 2)
- CACNG4 (calcium voltage-gated channel auxiliary subunit gamma 4)
- SPSB3 (splA/ryanodine receptor domain and SOCS box containing 3)
- CASR (calcium sensing receptor)
- LAX1 (lymphocyte transmembrane adaptor 1)
- ASTN2 (astrotactin 2)
- SYDE1 (synapse defective Rho GTPase activating protein 1)
- C11orf16 (chromosome 11 open reading frame 16)

Decreased expression (100):
- AAAS (aladin WD repeat nucleoporin)
- ACBD4 (acyl-CoA binding domain containing 4)
- ANKZF1 (ankyrin repeat and zinc finger peptidyl tRNA hydrolase 1)
- ANP32A-IT1 (ANP32A intronic transcript 1)
- ARHGEF1 (Rho guanine nucleotide exchange factor 1)
- ARHGEF16 (Rho guanine nucleotide exchange factor 16)
- ATG16L1 (autophagy related 16 like 1)
- B3GNT2 (UDP-GlcNAc:betaGal beta-1,3-N-acetylglucosaminyltransferase 2)
- BTBD8 (BTB domain containing 8)
- BTF3P12 (basic transcription factor 3 pseudogene 12)
- C10orf88 (chromosome 10 open reading frame 88)
- C1R (complement C1r)
- C3 (complement C3)
- C9orf40 (chromosome 9 open reading frame 40)
- CA11 (carbonic anhydrase 11 (inactive))
- CCNJL (cyclin J like)
- CCZ1B (CCZ1B vacuolar protein trafficking and biogenesis associated)
- CDC42BPB (CDC42 binding protein kinase beta)
- CEMIP2 (cell migration inducing hyaluronidase 2)
- CES3 (carboxylesterase 3)
- CFAP69 (cilia and flagella associated protein 69)
- CHD8 (chromodomain helicase DNA binding protein 8)
- CLDN14 (claudin 14)
- CUL9 (cullin 9)
- DENND4A (DENN domain containing 4A)
- DFFB (DNA fragmentation factor subunit beta)
- DTX2 (deltex E3 ubiquitin ligase 2)
- EN2 (engrailed homeobox 2)
- ERMAP (erythroblast membrane associated protein (Scianna blood group))
- ERO1B (endoplasmic reticulum oxidoreductase 1 beta)
- FANCC (FA complementation group C)
- FCMR (Fc mu receptor)
- FPGS (folylpolyglutamate synthase)
- GMEB1 (glucocorticoid modulatory element binding protein 1)
- GNA13 (G protein subunit alpha 13)
- GNB1L (G protein subunit beta 1 like)
- GREB1L (GREB1 like retinoic acid receptor coactivator)
- GTF2A1 (general transcription factor IIA subunit 1)
- GTF3C5 (general transcription factor IIIC subunit 5)
- HCFC2 (host cell factor C2)
- HPSE (heparanase)
- HYMAI (hydatidiform mole associated and imprinted)
- IFI44L (interferon induced protein 44 like)
- IFIT3 (interferon induced protein with tetratricopeptide repeats 3)
- IGSF3 (immunoglobulin superfamily member 3)
- IL17RB (interleukin 17 receptor B)
- IL7R (interleukin 7 receptor)
- INCENP (inner centromere protein)
- JUNB (JunB proto-oncogene, AP-1 transcription factor subunit)
- KAZALD1 (Kazal type serine peptidase inhibitor domain 1)
- KCTD7 (potassium channel tetramerization domain containing 7)
- LOC730101 (uncharacterized LOC730101)
- LRIG2 (leucine rich repeats and immunoglobulin like domains 2)
- LRRC37A3 (leucine rich repeat containing 37 member A3)
- LSM14B (LSM family member 14B)
- MBL1P (mannose binding lectin 1, pseudogene)
- MTNAP1 (mitochondrial nucleoid associated protein 1)
- MXRA8 (matrix remodeling associated 8)
- MYBBP1A (MYB binding protein 1a)
- NPIPB3 (nuclear pore complex interacting protein family member B3)
- NUPR1 (nuclear protein 1, transcriptional regulator)
- OPA3 (outer mitochondrial membrane lipid metabolism regulator OPA3)
- OSMR (oncostatin M receptor)
- PAIP2B (poly(A) binding protein interacting protein 2B)
- PDE6C (phosphodiesterase 6C)
- PDZD2 (PDZ domain containing 2)
- PLEKHF1 (pleckstrin homology and FYVE domain containing 1)
- POR (cytochrome p450 oxidoreductase)
- PRKX (protein kinase cAMP-dependent X-linked catalytic subunit)
- PRMT7 (protein arginine methyltransferase 7)
- PRPH (peripherin)
- PTDSS2 (phosphatidylserine synthase 2)
- RAB3IL1 (RAB3A interacting protein like 1)
- RAB4B (RAB4B, member RAS oncogene family)
- RHOBTB2 (Rho related BTB domain containing 2)
- RIN1 (Ras and Rab interactor 1)
- RNF19A (ring finger protein 19A, RBR E3 ubiquitin protein ligase)
- RNF31 (ring finger protein 31)
- RPL23AP32 (ribosomal protein L23a pseudogene 32)
- SARS2 (seryl-tRNA synthetase 2, mitochondrial)
- SCML2 (Scm polycomb group protein like 2)
- SH3TC1 (SH3 domain and tetratricopeptide repeats 1)
- SHPK (sedoheptulokinase)
- SIRAL2 (SIR2 antiphage like 2)
- SLITRK5 (SLIT and NTRK like family member 5)
- SPRYD7 (SPRY domain containing 7)
- SYT17 (synaptotagmin 17)
- TBC1D17 (TBC1 domain family member 17)
- TNRC6B (trinucleotide repeat containing adaptor 6B)
- TRIM21 (tripartite motif containing 21)
- TUBA3C (tubulin alpha 3c)
- UAP1L1 (UDP-N-acetylglucosamine pyrophosphorylase 1 like 1)
- USP18 (ubiquitin specific peptidase 18)
- USP5 (ubiquitin specific peptidase 5)
- VN1R1 (vomeronasal 1 receptor 1)
- WNT7A (Wnt family member 7A)
- ZBTB22 (zinc finger and BTB domain containing 22)
- ZNF215 (zinc finger protein 215)
- ZNF747 (zinc finger protein 747)
- ZNF768 (zinc finger protein 768)

Gene set: cyanocobalamin-4572
